# Striatum RNA M49 Module (Plum2) PMID26900923

Organism: Homo sapiens
Source: Enrichr library HDSigDB Human 2021
Set type: gene signatures collected for Huntington's disease research
Resource: https://www.hdinhd.org/

Genes (100):
ADCY7 ADGRG1 AGT AGTR2 ALDOB ANKRD13D ANKRD55 ARHGEF1 ARHGEF16 ARHGEF40 AVP AVPR1A BARHL2 CALB2 CASR CBLN1 CCDC160 CCND1 CD83 CDA CDH23 CNGB1 COASY COL16A1 COL4A1
COL4A2 CRHR1 CSGALNACT1 CTBP2 CTXN3 DISP3 DYSF EPHA10 ETNK2 EVC FEZF1 FZD1 GDPD2 GHSR GLDN GLI1 GRIN2D GRIP2 HDAC7 HROB HSF4 IGDCC4 IGSF1 KCNJ16 LHX5
LINC02210-CRHR1 LTBP3 MAB21L1 MAP4K3 MYO19 NADSYN1 NAP1L5 NECTIN1 NGFR NHSL3 NPAS1 NPAS3 NRIP2 NUAK2 PCBD1 PGAP6 PITX2 PLK3 PODXL2 PPM1M PSD2 PTPRK PYCR3 QRFPR RABL2A
RABL2B RESP18 RNF227 RTBDN SERTM1 SFRP2 SH2D3C SH2D7 SIM1 SLC29A4 SMO SPAG4 SPAG5 SPARC TMEM141 TONSL TOX2 TRIL TXNRD3 UBAP1L UNC119 VPS26C WHAMM YEATS2 YPEL4

Study: PMID:26900923
